# LJP005 MCF7 24H-crizotinib-10

Organism: Homo sapiens
Source: Enrichr library LINCS L1000 Chem Pert
Set type: genes differentially expressed after treatment with a drug or compound
Resource: https://clue.io/

Up-regulated or higher (96):
A2M, ABCA5, ABCG1, ADGRE5, AGR2, ALDH1A3, ANO1, AREG, BEX3, BPIFA1, BTG1, BTN3A2, CBLB, CD3D, CD55, CD9, CLDN4, COBL, CXCL8, DDIT4, DLK1, DNAJC12, DSP, DUSP4, DUSP5,
EPCAM, ERBB2, ERBB3, ESR1, FGG, FOXO4, FTH1, GBP2, GLUL, GOLM1, GSN, H1-0, H2AC25, H2AC6, H2BC5, H2BC8, HBP1, HES1, HMGCS1, HMOX1, HSD17B11, IGBP1, IL1RN, IL32, INHBB,
INPP4B, KLHL24, LDLR, MAFF, MAGED2, MINDY1, MLPH, MSMO1, MUC5B, NBR1, NEAT1, NEU1, NFKBIA, NUPR1, OBSL1, PALLD, PIK3IP1, POLR1D, PPBP, PSMB8, RAB9A, RAP1GAP, RBM47, RGS10, RRAGD,
S100A14, SAT1, SCNN1A, SH2D1A, SLPI, SPDEF, ST6GALNAC2, STAT3, STAT5B, STK39, TF, TFF3, TGM2, TNIP1, TRBC1, TSC22D1, TXNIP, WDR45, WIPI1, ZMAT3, ZNF91

Down-regulated or lower (54):
ASRGL1, ATAD2, BTG3, CDC25A, CDC45, CENPN, COL3A1, CSE1L, CXCL14, CYCS, DMD, DTL, EAF2, ENO1, FAH, FEN1, FOXG1, GGH, GINS1, GINS2, GPM6A, GPM6B, HAT1, HSPH1, IFRD2,
MCM4, MCM5, MCM6, MELK, MTCH2, MYBL2, MYCBP, NREP, ODC1, PLAGL1, POLE2, POSTN, PSMC3, PSMD14, PTGER4, PUF60, RANBP1, RPA3, RPP40, RRM2, RUBCNL, SLC16A1, SPOCK1, SRM, SRSF3,
SRSF7, TCP1, TXNDC9, UCHL1
